# Genes Enriched In Activated Vs Quiescent NSCs PMID29983386

Organism: Homo sapiens
Source: Enrichr library HDSigDB Human 2021
Set type: gene signatures collected for Huntington's disease research
Resource: https://www.hdinhd.org/

Genes (577):
GAS2L3, PIM1, CTPS1, RNF2, HMMR, RPS2, NAA50, EFCAB11, RAD18, ERP29, DNAH11, PA2G4, TRIM2, TGIF2, CETN3, RPL37, H3C14, RAD21, H3-5, KPNA2, HSP90AA4P, TIMELESS, NCALD, MCM2, SMPD4,
BCAS2, MYO1B, SFPQ, NCAPG, RASAL2, SUPT3H, POGK, KIF20B, HNRNPH1, OIP5, E2F2, PBK, RAD23A, H2BC4, GTPBP1, SLBP, PCLAF, PRKD3, PRR11, FRAT2, HELLS, NTNG2, POLD3, RPL37A, BZW2,
RPS7, TACC3, CDV3, CDC6, FBXO5, LSM3, RRM1, FIGNL1, RPL23A, DDX39A, TEDC1, NCAPH2, TAF1D, RPS6KA6, MIS18BP1, HNRNPA1L2, JPT2, PRPF31, HNRNPDL, GINS2, H2BC7, CDT1, H2BC6, TEAD2, LUC7L,
BANF1, PRPF40A, RCBTB2, UHRF1, BUB3, HNRNPF, KIF20A, DNAJC9, CDK1, BAZ1A, HSP90AB1, IER5, PMF1-BGLAP, DHFR2, SUV39H2, WDR87, SPC24, H3-3A, PDZRN4, EID1, CENPK, CENPQ, PLK4, MAPK1IP1L, IGFBPL1,
NUP205, HOMER2, CA3, RPL32, ZBTB12, POLR2F, ANP32D, ANKS1A, SET, UBAP2L, SYCE2, HSPD1, FANCI, FBRSL1, NRM, SMC4, SMC1A, CDCA3, SOX11, FRAT1, PSRC1, RSF1, TFDP3, PABPC3, EVL,
NOP53, CDC25B, CORO1C, RPS3, MSN, CDKN2C, ORC6, POC1B, ASF1B, CDK6, PABPN1, VPS13A, UCK2, EPHA3, METTL1, SINHCAF, TFDP1, H2BC21, RPL13A, HNRNPA2B1, CNOT6, DTL, RBM3, RBM17, FOXM1,
POLD1, SLFN11, CENPF, TOX3, BTG1, DHFR, PSPC1, CIT, RPL35A, LMNB1, NUP85, ZNF707, DCX, SNRPA1, SKA1, NELFE, SMAD5, CDC25A, RPL36A, GEN1, TK1, RPS28, RPL23, SERF2, DDIAS,
PHF12, ACP1, MTHFD1L, GNG2, HSP90AB3P, NCAPH, ASPM, SARNP, BRD3, UBA52, CENPA, RFC3, RPL36, DCK, PMF1, ZC3H7B, TP53BP1, HNRNPA1L3, NOP56, HNRNPA3, MAP4K4, NEK2, CMC2, BRD4, STAG1,
SRSF3, HNRNPA0, KIF2C, RPA2, RPS27L, LARS2, HSP90AA1, PHF2, NUCLEOLIN, CENPM, SUPT16H, CDCA5, PKNOX1, NKD1, RAB11FIP3, ISOC1, ANP32E, NOL8, JAG1, DBF4, RPS11, FXYD6P3, CD24, ARMC10, BEND3,
TTK, ETF1, NUP210, MCM7, NAA16, SKP2, RPL27, INIP, AARD, DNMT1, NUP153, NUTF2, ZBTB14, NES, SF3B1, RAN, XRN2, ARID2, ANP32B, CCNB2, CD247, NCAPD3, KITLG, NOL4, TCERG1,
NPTX2, RPS4X, RRM2, USP21, EGFR, HNRNPA1, SF3B2, HNRNPU, BCL11A, NUDT21, SMC2, TRIM59, SRSF2, LSM4, H2BC10, ARHGEF7, SNRNP25, RACK1, PTMA, PABPC1, INCENP, WEE1, HES6, NCAPD2, CDKN3,
HMGB1, PARP1, CCND1, H2BC5, NUP133, BRCA1, CEP112, UNG, PPAT, MELK, PRPS1, RPIA, RPL39, RPS10, PLK1, LIG3, OTX1, MDC1, PANX1, RARS1, MTA2, NUP214, POLA1, TTF2, ASCL1,
NCAPG2, MRPS5, PHOSPHO2, TIPIN, BTG2, H3C13, KXD1, AURKA, RBBP6, ADAM12, LARP7, KNL1, HJURP, BIRC5, ATAD2, RPL11, MEX3A, RPS19, H3C2, KRAS, ZBED3, ELAVL4, GMNN, KIF4A, KIF5B,
CCND2, MFAP4, METTL9, GID4, INSM1, NXT1, PUM2, H3C15, FSCN1, RPL7, VRK1, H1-2, ANKRD11, MCM6, TOP2A, GRB10, YTHDF2, CCNG2, JPT1, SEPTIN11, NOP58, CNTROB, H2AZ1, FOS, WDR12,
PSMC3IP, HAUS1, RPL15, DLGAP5, PRIM2, EFNA5, DLX1, NOP9, TP53, UBAP1, ASF1A, PLXNA2, RPS15A, RBL1, CLSPN, RPL4, CCNB1, ECT2, LIG1, SDC1, PTBP1, CPAP, IER2, BEX3, ANP32CP,
SYNCRIP, H2BC8, KMT2E, H2AC12, MKI67, ELAVL2, HDGF, GLCE, ALDH18A1, FXYD6, CITED2, LIMA1, H2AX, E2F1, CDK4, NFIX, KIF22, ZEB2, TXN, RAD51C, CBX3, TCF19, CHEK1, AK2, PDE3B,
NEDD4, NRXN3, CTNNB1, MED10, RPL36AL, HYPK, RNASEH2A, CWC22, MTBP, KIF4B, HDAC2, RANBP1, YEATS2, HMGB2, NDC80, RPL34, DDX17, ABRACL, KIF11, RACGAP1, DPYSL3, B3GNT5, SP1, SIVA1, H2AC4,
BUB1B, RPL12, TUBA1B, VNN1, TRIM37, PARPBP, IQGAP3, TTLL4, KNSTRN, TUBA1A, UCHL3, CHD7, POLA2, GSE1, MYCL, RUVBL1, MCM5, HAUS3, CPSF4, SPAG5, PRIM1, ASXL2, H2BC11, STMN1, NSD2,
TEAD1, CDCA7L, RCC2, DUSP1, SAE1, SLFN13, FUS, EEF1G, SKA3, TUBB, GADD45G, RPS12, CAD, CENPE, JPH1, SETSIP, TRIP11, CCNE1, ANP32A, TARDBP, RPS17, INO80, PCNA, MARCKSL1, NPM1,
MRPL52, CDC7, NOP10, CKAP2L, HAUS6, RPL37AP8, SKA2, PTP4A1, DEK, KIF23, DRAXIN, HMGN5, DLL1, CAPRIN1, H2BC13, RCOR2, ANKRD13B, SRSF1, PAK3, PRC1, RLIM, CDC20, NETO2, RPS5, RSL1D1,
USP1, SUZ12, CDCA2, NPHP1, MARCKS, ARHGAP19, SEPHS1, CFL2, NSD1, NUDC, ARX, CCNA2, SSB, CREB1, TYMS, HMGB3, MAPRE1, RRP1B, MYCN, VPS37D, SUMO2, CENPV, MTHFD2, NEIL3, ZNF260,
RPLP1, BUB1, POLR2M, TPX2, H2AC8, MMS22L, YPEL1, MATR3, SOX4, PPP1R14B, CAMTA1, UBA2, KIF18B, KNTC1, SGO2, MCM3, NANS, FANCD2, MRPL18, YBX1, RPS8, CDCA7, BCLAF1, AURKB, CKAP2,
TMEM131L, TMPO, HNRNPR, GINS1, RPL29, CDCA8, MYT1, IFIT2, DKC1, GJC1, DEFA5, KARS1, NAP1L1, MYCLP1, HMGN2, ARL4C, PTGES3, SPC25, RPS27A, DIMT1, UBE2C, RPL22, ARHGAP11A, HNRNPAB, CHAF1B,
TEX30, STIL

Study: PMID:29983386
